Set: MGS110 Murine diaphragm age23d mdx v ctl PMID 14681298
Species: Mus musculus
Database: Enrichr library SysMyo Muscle Gene Sets
Study: PMID:14681298
Set type: genes differentially expressed in disease samples or models against controls
Resource: http://sys-myo.rhcloud.com/

Up-regulated or higher (187):
Faap20, Clcn5, Cyrib, Evi2a, Tspo, Lyz2, Apobec1, C1qc, Cd52, Lgmn, Junb, C1qtnf3, Ccl7, Ccr5, Ncam1, Cstb, Dlk1, Serpine1, Mybph, Cd14, Csf2rb2, Bex1, Sox11, Il4ra, Anxa4,
Wnk1, Plac8, Gm10259, Rpl13a, Ftl1-ps1, LGALS3CYTIP, Basp1, Clic1, Mpeg1, Actn1, Cd63, Laptm5, Psat1, C1qa, Mrc1, Il13ra1, Otulinl, Rhox6, Kpna2, Fcgr2b, Tmem176b, Ccr1, Fcgr1, Csf1r, Tnnt2,
Tmem176a, Ankrd1, FXYD5SHISA5, Egr1, Id2, Ifitm6, Vcan, Anxa1, Tnfrsf1b, Peg3, Gamt, Pcna, H2-Aa, Prdx4, Maged2, Fst, Timp1, Cd24a, Snca, Myog, Ccl2, Plp2, Abca1, Ftl1, AF251705,
Ctsb, Tead4, Rrad, Ctss, Cd48, Kpna2rt, Alas2, Serp1, Postn, Abracl, Myh3, Myl4, Hck, Chil3, Atp6v1a, Myc, Npnt, Pthlh, Lcp1, Spp1, H2-DMb1, Msr1, Ccl9, Tpd52, Cyba,
Irf8, Gusb, Ptpn22, Mcm5, Cdh2, Ctsz, Plp2rt, Emp3, Slc11a1, Ccr2, Cks1b, Itgam, Coro1a, Capn6, Chrna1, Ppp1r14b, Med22, Serpina3n, Phlda3, Cd74, S100a8, Iqgap1, MYOD1TGFBI, Lrrfip1, Tubb2a,
Tmsb10b, Ly86, Ctsh, Apoe, C3ar1, Col8a1, Thbs1, C4b, Tyrobp, Mt2, Lat2, Bcl2a1a, Pld4, Cotl1, Ctsc, Itgb2, Tnc, Socs3, Cd53, Eps8, Mmp12, Saa3, Cyp4v3, Plk4, Ugcg,
Lst1, Tgif1, Uck2, Adam19, P2rx4, Adam8, Shroom3, Phlda1, S100a4, Gatm, Lilrb4b, Gstm5, Rpl3, Adgre1, Cfp, S100a6, Rsad2, Chrng, Cd68, Cxcr4, Arpc2, Lsp1, Mid1ip1, Dab2, Isyna1,
Ptprc, Rbm3, Ankrd10, Arl4c, Tmsb10, Csf2ra, Cxcl13, Runx1, C1qb, Serpinb6a, Ms4a1, Apbb1ip
